# PF-01378883-00-6368

Organism: Homo sapiens
Source: Harmonizome dataset CMAP Signatures of Differentially Expressed Genes for Small Molecules
Set type: small molecule perturbation
Association: gene-small molecule associations by differential expression of gene following small molecule perturbation
Measurement: gene expression by microarray

Increased expression (100):
- ABCB4 (ATP binding cassette subfamily B member 4)
- ACTN2 (actinin alpha 2)
- ADAMTS7 (ADAM metallopeptidase with thrombospondin type 1 motif 7)
- ANKRD6 (ankyrin repeat domain 6)
- APC (APC regulator of Wnt signaling pathway)
- APOE (apolipoprotein E)
- ARVCF (ARVCF delta catenin family member)
- ATAT1 (alpha tubulin acetyltransferase 1)
- ATN1 (atrophin 1)
- BBC3 (BCL2 binding component 3)
- BCAP29 (B cell receptor associated protein 29)
- BUB1 (BUB1 mitotic checkpoint serine/threonine kinase)
- CA9 (carbonic anhydrase 9)
- CACNB1 (calcium voltage-gated channel auxiliary subunit beta 1)
- CCDC71 (coiled-coil domain containing 71)
- CCDC85B (coiled-coil domain containing 85B)
- CEP41 (centrosomal protein 41)
- CFAP410 (cilia and flagella associated protein 410)
- CISH (cytokine inducible SH2 containing protein)
- CLCN6 (Cl-/H+ antiporter 6)
- CLPS (colipase)
- COL6A1 (collagen type VI alpha 1 chain)
- CRYBG2 (crystallin beta-gamma domain containing 2)
- DCN (decorin)
- DNMT3A (DNA methyltransferase 3 alpha)
- EFNB3 (ephrin B3)
- EGFL7 (EGF like domain multiple 7)
- ELL (elongation factor for RNA polymerase II)
- FGFR2 (fibroblast growth factor receptor 2)
- FKBP10 (FKBP prolyl isomerase 10)
- FOXO4 (forkhead box O4)
- FYB1 (FYN binding protein 1)
- GEMIN7 (gem nuclear organelle associated protein 7)
- GIMAP5 (GTPase, IMAP family member 5)
- GPC3 (glypican 3)
- GPNMB (glycoprotein nmb)
- GUCY1B2 (guanylate cyclase 1 soluble subunit beta 2 (pseudogene))
- HEMK1 (HemK methyltransferase 1, mitochondrial release factors N(5)-glutamine)
- HLA-DOB (major histocompatibility complex, class II, DO beta)
- HOXB2 (homeobox B2)
- HPS1 (HPS1 biogenesis of lysosomal organelles complex 3 subunit 1)
- INHBA (inhibin subunit beta A)
- ITGAX (integrin subunit alpha X)
- ITGB1 (integrin subunit beta 1)
- KCNJ12 (potassium inwardly rectifying channel subfamily J member 12)
- LAMP1 (lysosome associated membrane protein 1)
- LILRA2 (leukocyte immunoglobulin like receptor A2)
- LRP1 (LDL receptor related protein 1)
- MDM2 (MDM2 proto-oncogene)
- MIIP (migration and invasion inhibitory protein)
- NF1 (neurofibromin 1)
- NFKBIB (NFKB inhibitor beta)
- NOX1 (NADPH oxidase 1)
- NPPA (natriuretic peptide A)
- NRG2 (neuregulin 2)
- NSD3 (nuclear receptor binding SET domain protein 3)
- NUDT18 (nudix hydrolase 18)
- OASL (2'-5'-oligoadenylate synthetase like)
- PADI1 (peptidyl arginine deiminase 1)
- PDE4B (phosphodiesterase 4B)
- PDE4D (phosphodiesterase 4D)
- PID1 (phosphotyrosine interaction domain containing 1)
- PLAAT4 (phospholipase A and acyltransferase 4)
- PMCHL1 (pro-melanin concentrating hormone like 1 (pseudogene))
- PODNL1 (podocan like 1)
- PTGER2 (prostaglandin E receptor 2)
- RABIF (RAB interacting factor)
- RAD51 (RAD51 recombinase)
- RAPGEF3 (Rap guanine nucleotide exchange factor 3)
- RNF126P1 (ring finger protein 126 pseudogene 1)
- RPLP2 (ribosomal protein lateral stalk subunit P2)
- RUNX1 (RUNX family transcription factor 1)
- SEMA3F (semaphorin 3F)
- SLAMF7 (SLAM family member 7)
- SLC11A1 (solute carrier family 11 member 1)
- SLC22A13 (solute carrier family 22 member 13)
- SLCO3A1 (solute carrier organic anion transporter family member 3A1)
- SRRT (serrate, RNA effector molecule)
- SSX3 (SSX family member 3)
- SULT1C2 (sulfotransferase family 1C member 2)
- SYT1 (synaptotagmin 1)
- TACC1 (transforming acidic coiled-coil containing protein 1)
- TAGLN3 (transgelin 3)
- TBX1 (T-box transcription factor 1)
- TCP10L3 (t-complex 10 like 3 (pseudogene))
- TGFBI (transforming growth factor beta induced)
- TPM1 (tropomyosin 1)
- TPM2 (tropomyosin 2)
- TRPC1 (transient receptor potential cation channel subfamily C member 1)
- UBR4 (ubiquitin protein ligase E3 component n-recognin 4)
- UST (uronyl 2-sulfotransferase)
- VPS41 (VPS41 subunit of HOPS complex)
- WNT16 (Wnt family member 16)
- ZC3HAV1 (zinc finger CCCH-type containing, antiviral 1)
- ZIC3 (Zic family zinc finger 3)
- ZNF3 (zinc finger protein 3)
- ZNF444 (zinc finger protein 444)
- ZNF460 (zinc finger protein 460)
- ZNF76 (zinc finger protein 76)
- ZNF862 (zinc finger protein 862)

Decreased expression (97):
- EYA4 (EYA transcriptional coactivator and phosphatase 4)
- ABCG4 (ATP binding cassette subfamily G member 4)
- RHBDD3 (rhomboid domain containing 3)
- CHST1 (carbohydrate sulfotransferase 1)
- H1-3 (H1.3 linker histone, cluster member)
- FLJ22184
- FBXO22 (F-box protein 22)
- PPP1R14D (protein phosphatase 1 regulatory inhibitor subunit 14D)
- FBXO31 (F-box protein 31)
- FRMD1 (FERM domain containing 1)
- PSG4 (pregnancy specific beta-1-glycoprotein 4)
- FAABTP (fatty acid amide binding transmembrane protein)
- BIRC7 (baculoviral IAP repeat containing 7)
- DDR2 (discoidin domain receptor tyrosine kinase 2)
- EIF5A2 (eukaryotic translation initiation factor 5A2)
- IRX4 (iroquois homeobox 4)
- SLC46A3 (solute carrier family 46 member 3)
- PDCD1 (programmed cell death 1)
- CPNE7 (copine 7)
- PMP2 (peripheral myelin protein 2)
- STUM (stum, mechanosensory transduction mediator homolog)
- BICC1 (BicC family RNA binding protein 1)
- SEC61A2 (SEC61 translocon subunit alpha 2)
- PGM5 (phosphoglucomutase 5)
- AOC2 (amine oxidase copper containing 2)
- DPY19L1P1 (DPY19L1 pseudogene 1)
- CLUL1 (clusterin like 1)
- MXRA8 (matrix remodeling associated 8)
- KCNIP1 (potassium voltage-gated channel interacting protein 1)
- SCARF1 (scavenger receptor class F member 1)
- PDE9A (phosphodiesterase 9A)
- STK16 (serine/threonine kinase 16)
- HIRA (histone cell cycle regulator)
- STMN4 (stathmin 4)
- CITED1 (Cbp/p300 interacting transactivator with ED-rich tail 1)
- NRIP3 (nuclear receptor interacting protein 3)
- MAGEA6 (MAGE family member A6)
- RALGPS2 (Ral GEF with PH domain and SH3 binding motif 2)
- BMPR1B (bone morphogenetic protein receptor type 1B)
- GJA8 (gap junction protein alpha 8)
- IPO8 (importin 8)
- LEFTY1 (left-right determination factor 1)
- H2BC17 (H2B clustered histone 17)
- FOXC1 (forkhead box C1)
- COX6A2 (cytochrome c oxidase subunit 6A2)
- LMNB1 (lamin B1)
- COPZ2 (coat protein complex I subunit zeta 2)
- MAOB (monoamine oxidase B)
- SLC5A2 (solute carrier family 5 member 2)
- P2RY11 (purinergic receptor P2Y11)
- MTA2 (metastasis associated 1 family member 2)
- DES (desmin)
- OSMR (oncostatin M receptor)
- DOK5 (docking protein 5)
- CD300C (CD300c molecule)
- MFSD6 (major facilitator superfamily domain containing 6)
- CT62 (cancer/testis associated 62)
- CLEC4E (C-type lectin domain family 4 member E)
- ZNF446 (zinc finger protein 446)
- CGA (glycoprotein hormones, alpha polypeptide)
- DKFZP434C153
- MRPL41 (mitochondrial ribosomal protein L41)
- TAS2R10 (taste 2 receptor member 10)
- SCG2 (secretogranin II)
- ALDH3A1 (aldehyde dehydrogenase 3 family member A1)
- RIMS1 (regulating synaptic membrane exocytosis 1)
- GSTT4 (glutathione S-transferase theta 4)
- KRT85 (keratin 85)
- KCNN1 (potassium calcium-activated channel subfamily N member 1)
- STEAP4 (STEAP4 metalloreductase)
- NPFFR1 (neuropeptide FF receptor 1)
- KLHL29 (kelch like family member 29)
- AMT (aminomethyltransferase)
- PGK2 (phosphoglycerate kinase 2)
- EVI2A (ecotropic viral integration site 2A)
- LSM14B (LSM family member 14B)
- CYTH3 (cytohesin 3)
- ABHD18 (abhydrolase domain containing 18)
- EDAR (ectodysplasin A receptor)
- ITK (IL2 inducible T cell kinase)
- CFAP70 (cilia and flagella associated protein 70)
- FLVCR2 (FLVCR choline and putative heme transporter 2)
- CCDC9 (coiled-coil domain containing 9)
- KCNA2 (potassium voltage-gated channel subfamily A member 2)
- CST4 (cystatin S)
- RAB3D (RAB3D, member RAS oncogene family)
- TMEM53 (transmembrane protein 53)
- OR10H1 (olfactory receptor family 10 subfamily H member 1)
- ASPHD1 (aspartate beta-hydroxylase domain containing 1)
- CYBA (cytochrome b-245 alpha chain)
- FGL1 (fibrinogen like 1)
- CCNK (cyclin K)
- TAOK1 (TAO kinase 1)
- TTN (titin)
- DNAI4 (dynein axonemal intermediate chain 4)
- MRPS18C (mitochondrial ribosomal protein S18C)
- PDE2A (phosphodiesterase 2A)
